Organism: Homo sapiens
Source: Enrichr library LINCS L1000 CRISPR KO Consensus Sigs
Set type: genes differentially expressed after knockdown, knockout, mutation or overexpression of the named gene
Resource: https://maayanlab.cloud/sigcom-lincs/#/Download

Up-regulated or higher (246):
ABCA8 ACAA2 ACOT9 ACTA1 ACTL6A ADAMDEC1 ADSL AK4 AK5 AKR7A2 AKR7A3 AMIGO2 ASH2L ASRGL1 ATP2B1 ATP6V1D ATXN1 BAMBI BCL11A BCL2A1 BDH2 BIRC5 BMP6 BPHL BST2
C1QBP C1QTNF3 CA2 CAB39 CCDC85B CCRL2 CD27 CD36 CD48 CD52 CD9 CDH6 CDKN1C CEMIP CENPE CGRRF1 CHL1 CILP CKS2 CLCA1 CLDN8 CLIC1 COG2 COL3A1 COLEC11
COMMD8 COX7A2L CRABP1 CRIP1 CRIP2 CST7 CTSC CXCL12 CXCL13 CXCL14 CXCL8 CYB5A DCTPP1 DCXR DDN DDX60 DLK1 DNAJC12 DOK5 EAF2 ECI2 EEF1E1 EFHD1 EGLN3 EIF3I
EMX2 ENC1 ENO1 ENO3 EVI2A EXT1 F2RL1 FAR2 FGGY FKBP1B FRZB FST G3BP1 GALC GAS1 GBA3 GJA1 GMDS GMFB GPR37 GREM1 GUCA2A HAL HEPH HMGB3
HOMER3 HOPX HPRT1 HTRA1 ICA1 ICAM2 ID4 IFI27 IFI6 IFITM1 IL1R1 ISG15 ITGAE ITGB1BP1 JCHAIN JPT1 KCNJ2 KRT20 LAGE3 LAMP5 LGALS1 LMCD1 LPAR1 LSM1 LSM2
LXN LYRM4 MAP2K6 MB MBP MEF2C MICAL2 MLF1 MMD MMP9 MOSPD1 MRPL48 MRPL58 MRPS10 MRPS16 MS4A1 MS4A12 MT1E MT1F MT1G MT1H MT1HL1 MUC2 MYBPC1 MYL1
MYL4 MYLIP NARF NAT1 NDUFAB1 NDUFB5 NEDD9 NNMT NPDC1 NPIPB3 NQO2 NRGN NVL NXT1 ODC1 P4HA1 PADI2 PCNA PDLIM3 PECR PEX2 PGK1 PLA2G2D PLAT PLGRKT
PLIN3 POLE2 POLR2G PPP3CB PRG2 PRKCQ PRPF4 PRPS1 PSMA6 PSMB6 PSMB8 PSMB9 PSMD10 PSME1 RAB11FIP1 RAB20 RANBP1 RASL11B RBM3 RBX1 RELB RFNG RGS4 RNASE1 RNF5
RPA2 RPA3 RPP40 RPS5 RTN2 SCGB1D2 SELENBP1 SELENOW SH3GLB1 SIRT5 SIVA1 SLC1A1 SLC26A3 SLC44A4 SLN SMYD3 SNRPD2 SOSTDC1 SPINK4 SST STAR TCIM TCL1A TFF3 TFRC
TGIF1 THBS1 THY1 TIMM8B TMEM14A TMEM14B TNNC2 TNNI1 TNNI2 TNNT1 TPM4 TRMT2B TUBA1A TUBB2A TXNDC9 UFM1 UGT2B17 VNN2 ZG16 ZNF124 ZNF544

Down-regulated or lower (248):
A2M ABCC3 ACACA ACSL1 ALB ALDH1A1 ALDH3A1 ALOX5 ANKRD17 ANO1 APLP2 APOA2 APOB APOC3 APOD APOH AREG ARG2 ASAP2 ATAD2 ATP1B3 ATP6AP1 AZGP1 B4GALT6 BAG3
BAZ2A BEX1 BHMT2 C1S C3 CAPN7 CCDC6 CEACAM6 CES1 CHEK1 CHPT1 CLCA2 COBLL1 COL15A1 COMT CRISP3 CRYBG1 CTSZ CUL1 CUX1 CYP1B1 DCBLD2 DCUN1D4 DHRS2 DKK1
DNAJC2 DNMT1 DROSHA DSC3 DSG3 DSP DUOX2 E2F2 EFR3A EGFL6 EGR1 EHBP1 EIF1AY EIF3A ELP1 EML4 EPHA3 EXOC5 F5 F7 FAM120A FBLN1 FGFR3 FGG FOXD1
FRS2 FXYD5 G0S2 GABRE GABRP GC GEM GLUL GNA11 GNAS GPATCH8 GPR87 GPX3 GRIA2 GRK5 GTF2I HIP1R HLA-DPA1 HSPA1A HSPA4L HSPB8 IGFBP6 IL6ST ITGA6 ITGBL1
ITPR1 JAK1 KANK1 KANK2 KDM5D KIF2A KIF5B KLF2 KLHDC10 KMT2A KPNB1 KRT13 KRT14 KRT15 KRT16 KRT17 KRT5 KRT6A KTN1 KYNU LAMB1 LBP LEF1 LPIN1 LRP5
LUC7L3 LY6E MAGEA3 MAGEA6 MAN2A1 MAP1B ME1 MED1 MEIS2 MET MGP MRPS2 MS4A4A MSH6 MYC NCOA2 NCOA3 NDNF NELFA NHERF1 NID1 NIPA2 NKX3-1 NNT NUP205
NUPR1 NUSAP1 PCOLCE PDZD2 PEG10 PER3 PERP PHKA1 PIAS1 PLA1A PLBD1 PLCB4 PNISR PODXL POR PRAME PSCA PSME4 PSMF1 PTBP3 RAD50 RASA4 RBMS1 RBP4 RBPMS
RC3H2 REEP1 RHOBTB3 RND3 RNF128 RTN1 RTN4 S100A7 S100A8 SCAMP1 SCARB2 SEC62 SEC63 SENP6 SERPINA3 SERPINA5 SERPINB3 SERPINB5 SETBP1 SHTN1 SLC19A2 SLC25A46 SLC7A6 SLCO1B3 SLIT2
SLK SLTM SMAD3 SMARCA2 SMARCC2 SORBS1 SORD SOX11 SPON2 SPRR1B SPTBN1 ST18 STC1 STK26 STX4 SYNM SYT11 TACSTD2 TAOK3 TBC1D31 TCERG1 TCN1 TCTA TENM3 TENT5A
TGFBR2 TGM2 THSD7A TIMP3 TM4SF1 TM9SF3 TMCC1 TMEM255A TMPRSS11E TNS1 TPD52L1 TRIB3 TRIM29 UBE4A USP47 USP7 USP9Y VTN WNK1 XYLT1 ZDHHC11 ZNF711 ZNF750

Gene set: SLC47A2
